BB-63-AW70_1uM
Homo sapiens, Harmonizome dataset NIBR DRUG-seq U2OS MoA Box Gene Expression Profiles

Dose=1uM, 9-Chloro-2-(furan-2-yl)-[1,2,4]triazolo[1,5-c]quinazolin-5-amine, Adenosine Receptor Antagonists targeting ADORA1, ADORA2A, ADORA2B, ADORA3 (Novartis, 2690)

Link: https://pubchem.ncbi.nlm.nih.gov/compound/2690
Set type: drug perturbation
Association: gene-drug perturbation associations by differential expression of gene following drug perturbation
Measurement: gene expression by RNA-seq

Increased expression (1):
LACC1
